Gene set: CRCGN017_MCF10A.WT.HP_24H:P20
Species: Homo sapiens
Database: Harmonizome dataset Carcinogenome Chemical Perturbation Carcinogenicity Signatures
Description: n-(2-bromo-2-ethylbutanoyl)urea 33.07 um perturbation at 24 h in MCF10A.WT.HP (Carcinogenome)
Set type: small molecule perturbation
Association: gene-small molecule perturbation associations by differential expression of gene following small molecule perturbation
Measurement: gene expression by L1000 assay

Increased expression (404):
ADO, SPAG4, IDE, KIF5C, ANO10, NRBF2, HERC6, POLD4, CNRIP1, CCDC6, AGPAT3, USP6, FLG, FCHO1, KDM5D, EIF1AY, TCFL5, RRP8, DDX3Y, BACE1, ST6GALNAC2, RB1, EXD2, TSPAN8, UGGT2,
TBC1D12, STMN4, LORICRIN, KRT2, ABHD5, RABL3, DDX60, LCE2B, INTS6, HAL, JRKL, MBOAT2, STX12, SERPINB7, KLHL12, UROS, GSTZ1, SOCS5, PIGV, RASSF2, ADGRL3, PPP1R3D, ABCA12, UTY, ZNF197,
NLGN4X, TSPAN31, LMO2, CSNK1A1, PDZD8, USP9Y, ATP7B, DOCK2, DSG1, RBKS, SLPI, KCNA3, THAP10, IFI27, CLIP2, ACOT8, CADPS2, FBXW7, ALG11, CHODL, SLAMF1, SIPA1, DEFB1, POF1B, TGM5,
AHNAK, SYNGR2, TMEM254, IFIT5, NDST4, BCL6, ZNF35, PEF1, RALGAPB, RTN3, ANOS1, EIF3CL, CDC42EP4, CNNM4, HOXA1, CSTF2T, STYXL1, APPL1, SEL1L3, PRDX5, GSTT1, OAS2, TRAPPC11, PGGT1B, ACSBG1,
CHP2, FJX1, ATP9B, EFCAB14, ACTA2, RHOBTB1, ZNF217, TRIL, SYT12, UEVLD, ULK2, OCRL, TTC12, PTGDR, ZNF518A, MAP3K8, SNX19, RBM7, PAQR6, RAMP1, IFI6, KPLCE, WIPF2, AGR2, KRT34,
HSPA1L, SLC46A3, PCBP4, BATF3, CX3CR1, CLASP2, SPRY1, ZNF510, TMEM165, STOML1, MAB21L1, COX16, R3HDM2, NUAK1, KCNK7, ITGAM, FIBP, ABRAXAS2, ABLIM1, TMEM134, KIF1B, RAP2C, CCL22, TXNRD3, CCDC186,
LOC128966586, PGAM2, NLGN4Y, UBE2W, RBM12, TAGLN2, CBLIF, PSORS1C2, EDC3, ANK3, KRT33A, PARVA, EIF4EBP2, FNBP1, CCT6B, PLEKHF2, GTF3C4, INHBB, SLC35A5, RELN, LTA, TMEM209, UNC13B, ZNF329, DUSP2,
MLPH, CDC42EP2, LPAR1, FSCN3, OSER1, SPATA2, SAMHD1, GDPD2, ACSS3, FCER2, TZMP1, AGTPBP1, SLC4A4, CDSN, PGAP4, ACOX3, POLK, ENDOD1, CERS1, CCDC22, TMEM267, MSMB, SGPL1, QTRT2, LDHC,
ALOX15, GPN2, CEBPD, SEMA4C, SGSM3, BBS10, RLIG1, PMP2, MRPL48, FHIT, GTF2E1, KAT6B, AGO4, FOXJ2, TMOD1, LY75-CD302, CLPB, HAUS3, THNSL2, SLC49A3, CNKSR3, PPP2R5B, NDUFS1, ZNF134, NCAN,
SH3GLB2, ISG15, KRT85, SSH3, PTPN9, STIL, RC3H2, CCL17, RSPH14, KRT86, DBNDD2, HCFC2, SAYSD1, RAB5B, DOCK1, FAM168A, ZFY, FTSJ1, EIF3I, PPP1CA, PRRC1, PDIA2, NUDT19, KRT31, LY6G6C,
SLC17A9, PCDH9, TTPAL, YARS1, EEF1A2, TSPAN1, SLC15A2, LY86, PLXDC2, ANXA11, ELF3, PDCL, PADI2, ZNF548, PLAGL2, BICD1, TMOD3, UTP20, CGRRF1, ADGRB3, TRIM68, TBXAS1, RNASEL, SPINK1, SULT1C4,
PCYOX1L, PRR14L, PRPH2, LAMA2, RSBN1, SPTBN2, TEAD1, TOLLIP, OSBPL1A, JMJD1C, XPO4, MED7, FKTN, FUT4, CHKA, DHRS7B, MAPK6, CAB39L, FAM131B, TFEB, FA2H, RNPEPL1, FKBP6, DDX10, PIK3C2G,
USP2, DNAJC13, SMPDL3B, CSPG5, ADAM15, ARMCX5, NIBAN1, RASGRP3, ZNF365, TSHZ2, MVB12B, GMEB1, CREB3L1, NXF3, ELF2, PXMP4, CTSF, TESC, IZUMO4, CCDC169-SOHLH2, SS18L1, GNA15, NDUFV1, TMEM265, SYTL2,
AQP5, MFAP3, IFIT2, HOMER1, DENND2A, STXBP3, APPL2, KLK6, SCG5, CPT2, POLA1, API5, PPP2R3A, ADH1C, USP5, PPDPF, PIGT, SRR, SMAD5, ARFIP1, IFNGR1, ZNF26, CPAP, GABARAPL2, CTNND2,
KLK8, HTR3A, KRT8, CDR2L, STK38L, HLA-DRB4, METTL1, HOPX, MSL2, CZIB, PPA1, SLC16A7, SATB1, KLK5, BEGAIN, MAP9, MON2, KRT10, ARHGEF10, CH25H, TK2, KRT1, ADORA3, LGI1, KCTD11,
PHLPP1, CEP290, CDH10, GAP43, ADCY7, DHCR24, SEC14L5, MFSD6, LPP, TM4SF4, CATSPER2, SPCS3, ERI2, RAB3D, UBE2D1, DUSP13A, NOPCHAP1, ALDH1A3, FBXO34, BRCC3, IL13, VPS8, CEP15, HTATIP2, NDC1,
SNX16, CYB5R2, LOC128031832, GATB

Decreased expression (189):
TUBB6, HMG20B, CDKN1B, MLEC, SMC1A, PPP2R5E, MAPKAPK3, ACAA1, RBM34, CBR3, ATP6V0B, HOXC10, PPP2R3C, NGRN, KDM5C, ZRSR2, ZC3H15, UTP6, FOXD1, THAP11, PSMC6, SCFD1, LOC124905557, SIRPG, FOXE1,
MFSD12, MTIF2, CCNC, PAX9, FTSJ3, ILKAP, MAGEA2B, OFD1, RHOB, SMPD4, MN1, LRRC17, ACIN1, SLC4A2, DHX40, RNFT1-DT, SEH1L, RPA3, PPIB, MAP2K1, ANGPTL4, LGI2, FNBP1L, C1GALT1, DNAJC2,
ERP29, SSB, C1QBP, BCR, CD247, SQSTM1, NGLY1, TRPV4, GRN, GALNT1, R3HDM4, PLOD2, CCNL2, HEXB, ATP6V1F, SNX2, TMPRSS11E, RMND1, MFAP2, MAGEA1, SRSF4, LAPTM4A, FBXO21, RPF1, RNLS,
ORC3, NRIP3, DDX5, FNBP4, ITK, UNC50, YTHDC1, RWDD1, PRPF3, PRRX2, GNG11, THBS4, FAIM, CACTIN, ARHGEF3, NUP88, MFSD1, SMARCB1, RSPH10B2, ISCU, WDR11, SRPX, HTRA1, NDUFAF4, MTO1,
MED15, CPA4, MRNIP, DAD1, USP3, UPF2, RBM28, TULP4, STEAP1B, TOMM20, ZNF747, MUTYH, S1PR4, PSMD2, PRRC2B, PTPRM, XPC, SERINC1, H1-0, SYF2, RDH5, CD3D, FAM168B, S100A1, RNF13,
NAE1, CDK10, PRR11, ABCA3, NCKAP1, CD164, AEBP1, APBA3, HS6ST1, C1QTNF3, SEMA6B, EIF5AL1, TPSAB1, YJU2, ECSIT, UNC119B, TPST1, RUFY1, GCC2, MAGEA12, VPS4B, ABHD14A, FAM13A, PNN, ANKMY2,
ATP13A1, SLBP, TMCC2, TMEM87A, SOX15, EAPP, ALKBH4, CORO1C, ICOS, CTSZ, MRPL34, MAST4, PHC1, NUDT1, ARMC7, SLC14A1, PCID2, DAAM2, TGFB1I1, CTSB, TFB2M, LARP7, H2AC7, BCL9, BCAS2,
AQP2, GSTO1, KATNA1, CDC50A, NAGPA, SLC6A8, CIAPIN1, UXS1, LOC124907012, RBM10, TLE5, LSM7, CYFIP1, CRTC3
